Organism: Homo sapiens
Source: Enrichr library LINCS L1000 Chem Pert
Set type: genes differentially expressed after treatment with a drug or compound
Resource: https://clue.io/

Up-regulated or higher (72):
AGER, KRT4, ZNF407, CPA1, DR1, ITGA2B, TAF4, ICAM2, ADAM17, PTK2B, ITCH, BUB1, CDH10, CADM4, KCNJ12, ZNF84, ATP8B2, FOXF1, HTR5A, HDC, LIMK2, CEP97, MAPKBP1, NOX4, ZNF839,
EPS15, AK2, COX7C, ASAP2, EBP, GRB7, NASP, PIGF, POLD4, TANC2, NFKBIA, TRIB3, CD81, P2RY2, ITGBL1, HAVCR1, ZP2, CEP290, NFIB, ADAMTS8, CLCNKB, LY75, ZNRF4, EIF4E, AP2S1,
ALOX5AP, DOCK6, LDB3, PKP3, LAMP2, NRXN2, DTNA, CCND2, IFNW1, TCF12, NPHS1, NRG1, COLGALT2, ESR1, CEP72, ALDOB, LSM14A, BLTP1, KRT5, ASB8, MVB12B, PDE4DIP

Down-regulated or lower (80):
- ETS2 (ETS proto-oncogene 2, transcription factor)
- LINC00574 (long independently transcribed non-coding RNA 574)
- TBP (TATA-box binding protein)
- CHD3 (chromodomain helicase DNA binding protein 3)
- ABCA6 (ATP binding cassette subfamily A member 6)
- EXD3 (exonuclease 3'-5' domain containing 3)
- ARFGAP1 (ARF GTPase activating protein 1)
- CAPN9 (calpain 9)
- ZSCAN18 (zinc finger and SCAN domain containing 18)
- AIPL1 (AIP like 1 HSP90 co-chaperone)
- ABCF1 (ATP binding cassette subfamily F member 1)
- EAF2 (ELL associated factor 2)
- CNOT6 (CCR4-NOT transcription complex subunit 6)
- PLXND1 (plexin D1)
- CNGB1 (cyclic nucleotide gated channel subunit beta 1)
- TPD52L2 (TPD52 like 2)
- DNAJC4 (DnaJ heat shock protein family (Hsp40) member C4)
- EML3 (EMAP like 3)
- CDKN1A (cyclin dependent kinase inhibitor 1A)
- SENP6 (SUMO specific peptidase 6)
- MOG (myelin oligodendrocyte glycoprotein)
- ABCA5 (ATP binding cassette subfamily A member 5)
- CD4 (CD4 molecule)
- CRYBB2P1 (crystallin beta B2 pseudogene 1)
- FRMD4B (FERM domain containing 4B)
- ERBB2 (erb-b2 receptor tyrosine kinase 2)
- EPS8L1 (EPS8 signaling adaptor L1)
- LONRF3 (LON peptidase N-terminal domain and ring finger 3)
- SLC25A46 (solute carrier family 25 member 46)
- ASAP3 (ArfGAP with SH3 domain, ankyrin repeat and PH domain 3)
- ARFIP1 (ARF interacting protein 1)
- BMP1 (bone morphogenetic protein 1)
- ASGR2 (asialoglycoprotein receptor 2)
- AKT1 (AKT serine/threonine kinase 1)
- CLIC4 (CLIC family member 4)
- ZMYM2 (zinc finger MYM-type containing 2)
- ZNF83 (zinc finger protein 83)
- CRB1 (crumbs cell polarity complex component 1)
- GOLPH3L (golgi phosphoprotein 3 like)
- NOP14-AS1 (NOP14 antisense RNA 1)
- EXOC7 (exocyst complex component 7)
- DNAJB4 (DnaJ heat shock protein family (Hsp40) member B4)
- APOC4 (apolipoprotein C4)
- USP22 (ubiquitin specific peptidase 22)
- PSMD2 (proteasome 26S subunit ubiquitin receptor, non-ATPase 2)
- DDX5 (DEAD-box helicase 5)
- ZNF862 (zinc finger protein 862)
- CALM1 (calmodulin 1)
- HOXA5 (homeobox A5)
- DIAPH1 (diaphanous related formin 1)
- ASIC1 (acid sensing ion channel subunit 1)
- SKP1 (S-phase kinase associated protein 1)
- ALPG (alkaline phosphatase, germ cell)
- DSN1 (DSN1 component of MIS12 kinetochore complex)
- DCAF7 (DDB1 and CUL4 associated factor 7)
- CETN3 (centrin 3)
- CLDN18 (claudin 18)
- SNCA (synuclein alpha)
- ADGRE5 (adhesion G protein-coupled receptor E5)
- SDHAF3 (succinate dehydrogenase complex assembly factor 3)
- SLC25A16 (solute carrier family 25 member 16)
- CHCHD7 (coiled-coil-helix-coiled-coil-helix domain containing 7)
- AHNAK (AHNAK nucleoprotein)
- LHCGR (luteinizing hormone/choriogonadotropin receptor)
- SLC19A1 (solute carrier family 19 member 1)
- CCHCR1 (coiled-coil alpha-helical rod protein 1)
- AFF3 (ALF transcription elongation factor 3)
- ELK4 (ETS transcription factor ELK4)
- FN3K (fructosamine 3 kinase)
- CMA1 (chymase 1)
- ETHE1 (ETHE1 persulfide dioxygenase)
- GRIA3 (glutamate ionotropic receptor AMPA type subunit 3)
- PLCB3 (phospholipase C beta 3)
- SLC35F2 (solute carrier family 35 member F2)
- FAM120A (family with sequence similarity 120 member A)
- DHRS2 (dehydrogenase/reductase 2)
- CPNE3 (copine 3)
- MYL9 (myosin light chain 9)
- PRKACA (protein kinase cAMP-activated catalytic subunit alpha)
- IMPG1 (interphotoreceptor matrix proteoglycan 1)

Set: CPC010 VCAP 24H-k784-3188-10.0
